Organism: Homo sapiens
Source: Enrichr library HDSigDB Human 2021
Set type: gene signatures collected for Huntington's disease research
Resource: https://www.hdinhd.org/

Genes (157):
ABCA1, AIF1, ALPG, ALPI, ALPP, ARRDC4, ASPNAT, ASXL1, ATP11A, ATP1B2, ATP6AP1L, BBS9, BMP1, BNC2, C1QL2, C1RL, CACNG8, CAPN2, CCDC177, CCM2L, CEL, CEP85L, CES4A, CHST12, CLEC2D,
COL6A1, COX6B2, CRYBA4, CRYBB1, CXCL1, CXCL12, CXCL2, CXCL3, DUSP15, ECEL1, ELMO1, EMP1, FAAP20, FAF2, FAM124A, FLRT1, FLVCR2, GABRG2, GALT, GAMT, GCNT1, GLDN, GPR141, GRPR, GSTM2,
GUCA1A, GUCA1ANB-GUCA1A, H1-1, HAPLN4, HCK, HGSNAT, HIF3A, HLA-DQB1, HLA-DQB2, HM13, JPH4, KIF3B, KLF4, KLK11, KNDC1, LOXL1, LTBP2, LYNX1, LYNX1-SLURP2, MACROH2A2, MAEA, MAGEA1, MAGEA10, MAGEA11, MAGEA12,
MAGEA2, MAGEA2B, MAGEA3, MAGEA4, MAGEA6, MAGEA8, MAGEA9, MAGEA9B, MN1, MYOZ1, NEFL, NEIL1, NFKB2, NKX6-2, NME8, NOL4L, OPCML, OTOG, OTX1, PCDH11X, PCDH11Y, PCDHA3, PCDHA5, PCDHAC1, PCDHB10,
PCDHB11, PCDHB12, PCDHB13, PCDHB8, PCDHB9, PCDHGA10, PCDHGA2, PCDHGB1, PCDHGB7, PDRG1, PLAGL2, PLXDC1, POFUT1, PRKCZ, PRRT3, PYCARD, RET, RIMBP3, RIMBP3B, RIMBP3C, RNF2, RPS23, S100A3, S100A4, SAMHD1,
SDK2, SEMA6D, SESN3, SFRP1, SFT2D3, SHISA3, SNCG, SPATA31A1, SPATA31A3, SPATA31A5, SPATA31A6, SPATA31A7, SPATA31C1, SPATA31C2, SPATA31E1, STRA6, TBX1, TBX15, TESC, TM9SF4, TMEM190, TMSB15A, TPX2, TRIM38, TRNP1,
TSPYL2, TSPYL3, TXNIP, UTF1, WDR72, ZDHHC11, ZDHHC11B

Set: Genes Up-Regulated In Expression In Genetically Corrected HD iPSCs Vs Precursor Cells GSE37547
Study: GSE37547
